Organism: Homo sapiens
Source: Enrichr library LINCS L1000 Chem Pert
Set type: genes differentially expressed after treatment with a drug or compound
Resource: https://clue.io/

Up-regulated or higher (38):
BBOX1, BEX1, CCL18, CDH2, CHN1, COL11A1, CSRP2, DHCR7, DPP4, GBP1, GLRX, HMGCR, ITPRID2, KDM3A, KMO, LIMCH1, MAMLD1, MAP7, MT1F, NPY1R, NR2F2, P2RY14, PECR, PRKCA, RFX5,
RIDA, SCD, SERPINE2, SLC27A2, SLC5A3, SPON1, TGFBI, TMBIM6, TNFSF10, TPBG, TSPAN6, UGT2B28, WNT5A

Down-regulated or lower (56):
AKR1B10, AKR1C1, AKR1C2, AKR1C3, AUTS2, BTG2, CD74, CD9, CDC25A, CFD, CKAP4, CKB, CREB1, CRYBG1, DLK1, DUSP4, EGR1, FABP4, FABP5, FAM3C, FBLN1, FGFBP1, G0S2, GPX2, GUSBP11,
IGFBP4, IGHD, IGHM, IGKV1-5, IGKV4-1, IGL, IGLJ3, IGLL3P, IGLV3-19, ITPR1, JAG1, JCHAIN, JUN, JUNB, MARCHF6, MDK, MYC, NR2F6, PDGFA, PMAIP1, POU2AF1, RHOB, RRS1, S100P, SFN,
TFAP2A, TNIP1, TSKU, TUBB2A, VEGFA, ZFP36L2

Set: LJP006 MCF7 3H-nintedanib-10
